# CPC005 HT29 24H-helveticoside-10.0

Organism: Homo sapiens
Source: Enrichr library LINCS L1000 Chem Pert
Set type: genes differentially expressed after treatment with a drug or compound
Resource: https://clue.io/

Up-regulated or higher (87):
- AMDHD2 (amidohydrolase domain containing 2)
- REEP5 (receptor accessory protein 5)
- JPT2 (Jupiter microtubule associated homolog 2)
- FCGR2C (Fc gamma receptor IIc (gene/pseudogene))
- RAC2 (Rac family small GTPase 2)
- ALDH1L1 (aldehyde dehydrogenase 1 family member L1)
- PROM1 (prominin 1)
- ADRA2A (adrenoceptor alpha 2A)
- TAF6 (TATA-box binding protein associated factor 6)
- SPAG7 (sperm associated antigen 7)
- ATP2B3 (ATPase plasma membrane Ca2+ transporting 3)
- ALG12 (ALG12 alpha-1,6-mannosyltransferase)
- CTRB2 (chymotrypsinogen B2)
- TBC1D1 (TBC1 domain family member 1)
- NPAS2 (neuronal PAS domain protein 2)
- API5 (apoptosis inhibitor 5)
- HSPG2 (heparan sulfate proteoglycan 2)
- ECHDC1 (ethylmalonyl-CoA decarboxylase 1)
- CENPE (centromere protein E)
- DPM2 (dolichyl-phosphate mannosyltransferase subunit 2, regulatory)
- HOXA11 (homeobox A11)
- NTRK2 (neurotrophic receptor tyrosine kinase 2)
- GLRX3 (glutaredoxin 3)
- BORA (BORA aurora kinase A activator)
- CDK19 (cyclin dependent kinase 19)
- GRIN1 (glutamate ionotropic receptor NMDA type subunit 1)
- ARHGEF15 (Rho guanine nucleotide exchange factor 15)
- CEP76 (centrosomal protein 76)
- SIGLEC8 (sialic acid binding Ig like lectin 8)
- GP2 (glycoprotein 2)
- PKP3 (plakophilin 3)
- EHMT1 (euchromatic histone lysine methyltransferase 1)
- CYLD (CYLD lysine 63 deubiquitinase)
- TM9SF1 (transmembrane 9 superfamily member 1)
- SPACA9 (sperm acrosome associated 9)
- ASIC2 (acid sensing ion channel subunit 2)
- FOXF1 (forkhead box F1)
- NOS3 (nitric oxide synthase 3)
- AIMP2 (aminoacyl tRNA synthetase complex interacting multifunctional protein 2)
- PPIL2 (peptidylprolyl isomerase like 2)
- LAMB4 (laminin subunit beta 4)
- BTBD7 (BTB domain containing 7)
- ADCYAP1 (adenylate cyclase activating polypeptide 1)
- NFIB (nuclear factor I B)
- ADRA1A (adrenoceptor alpha 1A)
- TANC2 (tetratricopeptide repeat, ankyrin repeat and coiled-coil containing 2)
- CRNN (cornulin)
- EDA (ectodysplasin A)
- PPP1CA (protein phosphatase 1 catalytic subunit alpha)
- EIF4G1 (eukaryotic translation initiation factor 4 gamma 1)
- AHNAK (AHNAK nucleoprotein)
- DDX19A (DEAD-box helicase 19A)
- EDEM3 (ER degradation enhancing alpha-mannosidase like protein 3)
- CD44 (CD44 molecule (IN blood group))
- ALX3 (ALX homeobox 3)
- FOXO1 (forkhead box O1)
- TLE6 (TLE family member 6, subcortical maternal complex member)
- CFH (complement factor H)
- ITCH (itchy E3 ubiquitin protein ligase)
- VAV3 (vav guanine nucleotide exchange factor 3)
- ARHGAP28 (Rho GTPase activating protein 28)
- NUDT21 (nudix hydrolase 21)
- A4GALT (alpha 1,4-galactosyltransferase (P1PK blood group))
- GPR107 (G protein-coupled receptor 107)
- CIB2 (calcium and integrin binding family member 2)
- LYPLA1 (lysophospholipase 1)
- ADCK2 (aarF domain containing kinase 2)
- BBS4 (Bardet-Biedl syndrome 4)
- GM2A (ganglioside GM2 activator)
- ARHGEF3 (Rho guanine nucleotide exchange factor 3)
- AQP1 (aquaporin 1 (Colton blood group))
- OR2W1 (olfactory receptor family 2 subfamily W member 1)
- ADH1B (alcohol dehydrogenase 1B (class I), beta polypeptide)
- CCL5 (C-C motif chemokine ligand 5)
- SPICE1 (spindle and centriole associated protein 1)
- CHEK1 (checkpoint kinase 1)
- TCF12 (transcription factor 12)
- DDX28 (DEAD-box helicase 28)
- COPS8 (COP9 signalosome subunit 8)
- TMEM106C (transmembrane protein 106C)
- GNA11 (G protein subunit alpha 11)
- COQ8A (coenzyme Q8A)
- ARHGAP19 (Rho GTPase activating protein 19)
- AP3S2 (adaptor related protein complex 3 subunit sigma 2)
- HLF (HLF transcription factor, PAR bZIP family member)
- XK (X-linked Kx blood group antigen, Kell and VPS13A binding protein)
- FDFT1 (farnesyl-diphosphate farnesyltransferase 1)

Down-regulated or lower (78):
- AAGAB (alpha and gamma adaptin binding protein)
- ABL2 (ABL proto-oncogene 2, non-receptor tyrosine kinase)
- ADA (adenosine deaminase)
- ADSL (adenylosuccinate lyase)
- APOC4 (apolipoprotein C4)
- ARHGAP33 (Rho GTPase activating protein 33)
- ARTN (artemin)
- ASB4 (ankyrin repeat and SOCS box containing 4)
- ATP2A3 (ATPase sarcoplasmic/endoplasmic reticulum Ca2+ transporting 3)
- ATP6V0E1 (ATPase H+ transporting V0 subunit e1)
- B3GALT1 (beta-1,3-galactosyltransferase 1)
- C22orf31 (chromosome 22 open reading frame 31)
- C3 (complement C3)
- CAD (carbamoyl-phosphate synthetase 2, aspartate transcarbamylase, and dihydroorotase)
- CANT1 (calcium activated nucleotidase 1)
- CASP10 (caspase 10)
- CCNC (cyclin C)
- CD68 (CD68 molecule)
- CD7 (CD7 molecule)
- CEP97 (centrosomal protein 97)
- CHRNA5 (cholinergic receptor nicotinic alpha 5 subunit)
- CLEC16A (C-type lectin domain containing 16A)
- CNPY2 (canopy FGF signaling regulator 2)
- COPB2 (coat protein complex I subunit beta 2)
- CPNE6 (copine 6)
- CREBL2 (cAMP responsive element binding protein like 2)
- CRKL (CRK like proto-oncogene, adaptor protein)
- CTSE (cathepsin E)
- CYP2E1 (cytochrome P450 family 2 subfamily E member 1)
- DKFZP434A062 (uncharacterized LOC26102)
- DSP (desmoplakin)
- ELK4 (ETS transcription factor ELK4)
- EPRS1 (glutamyl-prolyl-tRNA synthetase 1)
- FASTKD2 (FASTK mitochondrial RNA regulator 2)
- FHL1 (four and a half LIM domains 1)
- FOXO4 (forkhead box O4)
- GABPA (GA binding protein transcription factor subunit alpha)
- GAPDH (glyceraldehyde-3-phosphate dehydrogenase)
- GOLGA8A (golgin A8 family member A)
- HBB (hemoglobin subunit beta)
- HDGFL3 (HDGF like 3)
- HES1 (hes family bHLH transcription factor 1)
- HSPA1A (heat shock protein family A (Hsp70) member 1A)
- ICAM3 (intercellular adhesion molecule 3)
- IFNA14 (interferon alpha 14)
- ILF2 (interleukin enhancer binding factor 2)
- ILK (integrin linked kinase)
- JMJD6 (jumonji domain containing 6, arginine demethylase and lysine hydroxylase)
- KXD1 (KxDL motif containing 1)
- LRFN4 (leucine rich repeat and fibronectin type III domain containing 4)
- MAPKAPK2 (MAPK activated protein kinase 2)
- MISP (mitotic spindle positioning)
- MSX1 (msh homeobox 1)
- NHLRC2 (NHL repeat containing 2)
- NMT1 (N-myristoyltransferase 1)
- NSUN5 (NOP2/Sun RNA methyltransferase 5)
- NUP133 (nucleoporin 133)
- NUS1P3 (NUS1 pseudogene 3)
- OLFML2B (olfactomedin like 2B)
- OPRM1 (opioid receptor mu 1)
- PIK3R3 (phosphoinositide-3-kinase regulatory subunit 3)
- RASGRP2 (RAS guanyl releasing protein 2)
- RECK (reversion inducing cysteine rich protein with kazal motifs)
- RETREG2 (reticulophagy regulator family member 2)
- RFC2 (replication factor C subunit 2)
- SLC19A4P (solute carrier family 19 member 4, pseudogene)
- SNCA (synuclein alpha)
- STK25 (serine/threonine kinase 25)
- TGFBR2 (transforming growth factor beta receptor 2)
- TIAM1 (TIAM Rac1 associated GEF 1)
- TRAPPC13 (trafficking protein particle complex subunit 13)
- TRPM3 (transient receptor potential cation channel subfamily M member 3)
- WASHC3 (WASH complex subunit 3)
- WNT6 (Wnt family member 6)
- ZNF821 (zinc finger protein 821)
- ZNF83 (zinc finger protein 83)
- ZSCAN18 (zinc finger and SCAN domain containing 18)
- ZSCAN2 (zinc finger and SCAN domain containing 2)
